CYB561
Homo sapiens, CM4AI KOLF21J CRISPRi Gene Perturbation Atlas, Harmonizome

Up-regulated genes (261):
ABCC9 ADAMTS17 ADAP2 ADGRA1 ADGRE1 ADSL AIPL1 ALB AMER3 AMMECR1L ANKRD62 ARAP3 AREG ARMH4 ASAH2 ASB1 BRICD5 C1orf105 C1QB C1QL4 C1QTNF6 C1QTNF8 C6orf47 CABP7 CALU
CAPN5 CARD18 CCDC102B CCDC60 CCDC9B CCT7 CDC37L1 CDH5 CDX4 CELF6 CEP95 CFAP97D2 CIMIP5 CIT CLEC14A CLEC1B CLEC20A CMTM8 COL15A1 CPHXL2 CRHBP CRYBB2 CST7 CTSF CWF19L2
DCAF12L2 DEFB109B DEFB131A DNAAF8 DNTT DRC2 DUXB DYRK2 EAPP ECT2L EFCC1 ELF4 ENTHD1 EVPL EZHIP FABP1 FABP9 FAM135A FAM186A FAM228A FAM91A1 FOLR2 FOSB FRMD1 FSIP2
GABRD GALNT5 GARIN1A GARIN6 GATAD1 GDI1 GFI1B GGACT GGT5 GLCCI1 GLRX5 GMEB1 GPBAR1 GPR150 GRIN1 GTSF1 H2BK1 H2BW1 HECTD4 HIGD2B HSP90AA1 HTR3E HTR4 IFT81 IGFL3
IL15RA IL19 IL1B IL36R ITGAX ITIH2 ITSN1 IWS1 JAML KLF16 KLHL33 KLHL35 KLHL6 KLK12 KRABD4 LAMB3 LOX LRG1 LRRTM1 LRTM3 LSM8 MAPK11 MCEMP1 MFAP3L MFSD6L
MGME1 MICAL3 MOSPD3 MOV10L1 MRC1 MRGPRX3 MRLN MS4A4E MUC1 NCF4 NDP NDUFAF7 NEUROD1 NEUROD2 NIM1K NKX2-6 NKX6-3 NLRP3 NLRP6 NPIPA8 NPS NR4A3 NSMCE3 NT5C1A OAS3
OR10AG1 OR2AG1 OR2L13 OR51I2 OR52N2 OR8D4 OR8S1 OXER1 P2RY13 P2RY6 PARP10 PARVG PCDHA2 PCDHB3 PCDHGA12 PDC PDCD1 PDE1B PDE6C PDHB PEX16 PGBDF PGM5 PGR PHF24
PKIA PLA2G2C PLRG1 POFUT4 PPP2R2C PPP4R4 PRLHR PROP1 PRR35 PSCA PTGS1 R3HDML RAB7A RGS13 RGS21 RNGTT ROPN1 RRP15 RSF1 RTF1 RTL5 S100A7 SAA1 SAP30BP SASH3
SDC3 SDSL SEC23B SELE SERPINA1 SFRP4 SH2D5 SLC1A5 SLC22A8 SLC39A4 SLC5A1 SPACA9 SPATA25 SPATA3 SPICE1 SPINT1 SPINT4 SPMIP10 SUPT20HL1 TAAR1 TACC3 TBC1D13 TBC1D3L TCAF2 TCEA3
TDRD1 TGM2 THY1 TLR8 TMEM117 TMEM168 TMEM86B TMPRSS13 TNR TOMM70 TOPORS TPSD1 TRADD TRAFD1 TREH TRIM77 TRO TSHZ1 TSPAN32 TTC24 TUBA4B TYR USP26 WDR11 WDR17
WFDC1 WFDC10A ZBTB46 ZGLP1 ZNF461 ZNF541 ZNF57 ZNF780B ZNF835 ZNF844 ZSWIM2
